Organism: Homo sapiens
Source: Enrichr library Proteomics Drug Atlas 2023
Set type: proteins whose abundance changes after treatment with a compound
Resource: https://www.nature.com/articles/s41587-022-01539-0

Up-regulated or higher (147):
TANK ASB1 MCM9 JPT1 RAD54B IFIT3 MAP7D1 PSRC1 SLC25A39 ABHD17C KITLG FCHSD2 DEPDC1 RUFY3 UBE2T TNS3 TROAP BORCS7 HDDC2 KMT5B VSNL1 SNX10 RFLNB TET2 TMEM102
IQSEC2 SYTL3 POLR3K LSM10 IFIT1 TIGD5 CINP BRD10 RPS13 FANCL KIF18B KLHL21 EFCAB7 NTAN1 RGPD8 PCLAF MRPL12 ODC1 RHOBTB3 CSTF2 PLD6 TYW2 DIXDC1 PLK2 COMMD3
SLC27A3 RAET1G CUTA SDC1 REX1BD TIMM9 CDC6 ZNF436 HSF2 USP3 HMCES PRXL2C CDCA7 CDKN3 ZFP36L2 ARHGEF39 AP4M1 CHST3 ZNF721 JDP2 MAP3K5 CHTF8 CFAP97 TRAF5 DONSON
F3 PTTG1 ZNF77 PROCR N4BP2L2 RAD23A M1AP CCNA1 PIMREG MRFAP1 KRIT1 KNSTRN CCNE2 DDX19A TM2D3 DNAAF2 MAGEA6 SH2B1 SLC19A2 SEMA6B DBF4 SLC1A3 NQO2 SKA3 BIRC5
RNF166 TSR2 QSER1 ZNF746 PRELID3B SBNO2 ST6GALNAC4 DUOX1 HDAC7 RCHY1 ZNF160 HSCB CORO2A BCL9 ITGB1BP1 DCLRE1B POLR2I NUDT6 NECTIN2 ZNF217 SOX4 FKBP7 ZNF581 BPGM AMDHD1
NMU TIMM8B ZMYM6 PXK INPP4B PHC1 ZWINT TTK PITX2 SNED1 GIGYF1 NAA40 AZIN1 ZNF557 CMC1 TFAP4 SLBP NAV3 POLE4 SPHK2 NAP1L1 IVNS1ABP

Down-regulated or lower (146):
ACE, ACP6, ADGRF1, AKR1C3, ALDH1A1, ALDH1A2, ALDH1A3, ANGPTL4, APOB, ARFIP1, ARPC2, ASAP2, ATP13A2, ATPAF2, AZGP1, BAK1, BTBD3, C1QTNF3, CAPZA1, CCDC158, CCDC82, CCDC88A, CD40, CD63, CDH1,
CDK10, CHRD, CLTA, COL5A1, CPOX, CRIP2, CTH, CTNNA1, DENND4A, DNAH12, EPHA5, ERO1B, F8, FAM133B, FAM234A, FAM50A, FBXL15, FDFT1, FGFBP1, FTL, G6PD, GALE, GDA, GON7, GPAT3,
GPRASP2, GTF2A2, H1-0, H1-2, HAL, HES1, HM13, ICAM5, IDH2, INHBA, IRF6, ITGA3, ITM2C, ITPR2, KCTD21, KIF16B, LAPTM4A, LMBRD1, MAGEB1, MB21D2, MBLAC2, MCCC2, MEGF8, MSLN, NAXD,
NDRG1, NGLY1, NLGN2, NR2F2, NUDT18, PARP12, PEX6, PGPEP1, PIGO, PIP, PIP4K2A, PIP4P1, PKLR, PLEKHH2, PLPP3, PNPLA8, PPP1R11, PRAG1, PRG4, PRMT6, PRMT8, PTEN, PTTG1IP, PUM2, RAB27B,
REV3L, RHBDD2, RNF13, SAXO6, SCAMP4, SEC14L2, SERINC5, SGSH, SLC11A2, SLC2A1, SLC41A3, SLC43A2, SLC49A4, SLC6A8, SMAD3, SPEG, SPRED2, SUPT3H, SYNGAP1, TAX1BP1, TMBIM6, TMCC3, TMEM200A, TMEM205, TMEM38B,
TMEM59, TMPO, TMSB10, TMTC2, TNFRSF10D, TNFRSF6B, TPPP, TRANK1, TREX1, TRIM2, TRPM7, TSPAN3, TUBAL3, TXNRD1, USP19, VPS13A, VTN, ZCCHC14, ZCCHC24, ZNF417, ZNF740

Gene set: PNU-120596
